Organism: Homo sapiens
Source: Enrichr library LINCS L1000 Chem Pert Consensus Sigs
Set type: genes differentially expressed after treatment with a drug or compound
Resource: https://maayanlab.cloud/sigcom-lincs/#/Download

Up-regulated or higher (245):
A2M, ABHD10, ACSL3, ACTA2, ACTG2, ADH1B, ADH1C, ADI1, AGR2, AK4, AKAP11, ALB, ANKRD10, ANKRD49, AP5M1, APBB2, APIP, APOH, ARHGEF3, ASCL1, ASPN, ATAD2, ATG3, ATP5F1E, ATP5MG,
ATP5PB, BAG2, BCAP29, C3, C7, CALD1, CCL11, CCL19, CCNA2, CCNE2, CDC20, CDC45, CDH19, CDK1, CDKN3, CENPF, CENPU, CES1, CFH, CHIC2, CHKA, CLEC11A, CLNS1A, COG7, COL10A1,
COMMD8, COX7B, CP, CPOX, CPVL, CRABP1, CRYZ, CYCS, CYP2E1, DENND1B, DHFR, DLD, DMAC2L, DPYD, DTL, E2F2, EAF2, EAPP, EHF, EIF2S3, ENC1, ERBB3, ESD, EXOSC4, F12,
F5, FABP1, FAM3C, FASTKD3, FGA, FKBP5, FMO3, FRZB, GABRP, GANAB, GAPDH, GINS1, GINS2, GLUL, GNAI1, GNAL, GNAS, GOLPH3, GOLT1B, GPC3, GPER1, GREB1, GTPBP8, GULP1, GYG2,
HACD2, HAT1, HIPK3, HMGCS1, HNMT, HP, HSPA1A, HSPA6, HSPA8, HTR2B, IDE, IFT25, IGF1, IGFBP5, IL1RAP, IRF4, ISOC1, ITGB1BP1, ITIH5, ITM2C, KIF14, KLK6, KRT18, KRT8, LAMB1,
LAP3, LDLRAD4, LIPT1, LUM, LYPLA1, MAGEA3, MAGEA6, MBP, MDK, MECOM, MFAP4, MFF, MGP, MKKS, MMP11, MRPL13, MRPL15, MRPL16, MSMB, MSMO1, MT1E, MT1F, MT1G, MT1H, MYH11,
MYLK, NACC2, NCAPD3, NDUFB1, NEK2, NOX4, NPDC1, NPY1R, NR2F2, NUAK1, NUP37, OSBPL8, PAGE4, PAH, PAK1IP1, PALLD, PCLAF, PCMTD2, PCNA, PCP4, PEG3, PFDN4, PHACTR2, PLAAT4, PLAT,
PLN, PNMA1, POLD3, PRDX2, PRKAR2B, PRKCB, PROM1, PSCA, PSMA2, PSMA4, PTGIS, QRSL1, RAB25, RAB29, RAD23B, RAD51C, RARRES2, RBM3, RCOR3, RGS5, RNF6, RRM2, S100P, SCML1, SDHD,
SELENOP, SERPINA3, SERPINF1, SFRP4, SINHCAF, SIX1, SKP2, SLBP, SLC12A1, SLC24A3, SLC26A2, SLC35A5, SLIT2, SMPDL3A, SORBS1, SORD, SPINK1, SPON1, STK39, SUB1, TCF21, TF, TFPI, TGFBR2, TGM2,
THBS1, THBS2, THOC7, TIMM9, TMEM176B, TMEM33, TMPO, TMPRSS4, TMT1A, TNFSF4, TOX3, TRAPPC3, TSNAX, TSPAN6, TXNDC9, TYMS, TYRP1, VCAN, VDR, VRK1

Down-regulated or lower (241):
S100A7, SLC35G2, TUFT1, LAMA3, RPS6KA2, NNMT, PFKFB3, PSAT1, ALDH2, RRAS, MEF2C, RRS1, IGFBP4, ADM, TNNC2, AKR1C3, PON3, DAB2, EZR, CYP4B1, TGFB1, GATA3, COQ8A, PLXNB2, TFPI2,
TP63, ESYT1, TBX3, TBC1D9, NUPR1, LYZ, CD83, GNG11, COL6A3, TNNC1, ACTA1, SIRT3, SPAG9, RABAC1, MSRB2, CHMP6, CLU, DDAH1, CCL20, ZBTB18, DNAJB2, ALDH3A2, SLC7A1, GTPBP4, RNASE1,
PLIN2, AXL, SLC1A1, TPSAB1, NPRL2, CXCL5, LAMP3, ELOVL5, KLHL41, NDRG1, DDX21, CHST7, SPATS2L, FST, SLN, ABCA3, HPGD, LHFPL2, AK1, TNFRSF12A, MX1, FLOT1, RFTN1, KRT5, SCGB1D2,
IGFBP6, ABCC1, GJA1, PDZK1IP1, SPP1, NRIP3, AUTS2, GPX4, DHCR24, MYOT, NTS, BCL3, AKR1C2, YME1L1, MAP7, GATA2, FBN2, TGFBI, CD59, HSPB8, CACNA2D2, PPP2R3A, PNKP, CDKN1A, ENO3,
CIT, TUBA4A, RELB, FHL1, PDE4DIP, BIN1, CEACAM6, PSMB8, ADAMTS1, STOM, ST3GAL5, ITGA5, PGAM1, SYNC, PYGB, PNMA2, SERPINB2, CAV1, NR3C1, MYL1, STC1, TWIST1, DHDDS, GAREM1, PCOLCE,
STK10, EPHX1, P3H2, MB, ERBB4, CPB1, ECM1, HBEGF, WNT5A, ATF3, STUB1, PRODH, DUSP5, TMOD1, MYOF, CX3CR1, MAMLD1, ITM2A, MYH2, SNAP25, AQP3, LYPD3, MMP1, ABCG1, TPM2,
SCGB2A2, GGA1, EHD2, HIVEP2, SPINT2, AZGP1, ALOX5, VNN1, PIP, GALC, UNC13B, DNAJB6, PDLIM4, TSPAN7, PGGHG, SLC7A5, SYNE1, MYBL1, JCHAIN, MALL, TSPAN4, PFKP, ASNS, ITPR3, PLAUR,
NTRK2, CYBB, BMP2, ZNF395, BIRC3, PLPP3, ENTPD6, SWAP70, IL1A, MYBPC2, CSGALNACT1, TTN, DSG3, FGF2, MGLL, ATP8A1, LGALS3, PMM1, IFRD2, MYBPC1, SPRY2, CXCL3, MICAL1, CXCL2, ITGA3,
TSPAN13, AKR1C1, ACTC1, BEX1, PRUNE2, COL6A2, AKR1B1, IFI6, TNFRSF11B, MYL2, ID1, TNNT1, IL7R, NR4A2, COL1A2, TUBB2A, TPSB2, WNT5B, ANXA1, CHAC1, TMEM45A, NKX2-1, COLEC12, PCK2, CRISP3,
LAMB2, CDC25B, EMP1, TIAM1, CTSZ, METRN, CKM, ADIRF, ID4, WIF1, SSBP2, VEGFC, SLC25A14, NAV2, STC2, MYO1B

Set: Moxisylyte
